Gene set: K562 CLEVUDINE 10UM 24H
Species: Homo sapiens
Database: Enrichr library Sciplex Drug Perturbation Signatures 2025
Set type: genes differentially expressed after treatment with a drug or compound
Resource: https://jaspar.elixir.no/

Up-regulated or higher (499):
LYPLA1, ABL1, DDX10, TRMT2A, DDB1, CENPL, ALDH1A2, ST6GAL1, GGNBP2, RPLP0, RAD18, BAZ1A, INTS10, GART, PSMD11, MCAM, GMPS, SLC25A17, RABGAP1L, TMEM168, SLC7A6, CDK17, STT3B, CAVIN1, EHBP1,
COX5B, ABI1, RAB1A, PTPRB, SENP2, PRRC2A, PEX14, PSMD1, ATP1A4, PRKAR1B, MORF4L2, UBE2M, LUZP1, IFT25, YIF1B, PACS1, RFX7, PGRMC2, LDHA, RPLP1, HINT1, SLC27A2, PPP2CA, YWHAZ, LPIN2,
MACROD1, RICTOR, LITAF, FOXK1, XPO7, SLC20A2, VASP, HNRNPLL, HSPA1A, TUBA1C, WNT5B, NANS, NAV1, PCDH9, NEIL3, PARD3, MTOR, MAGOHB, MAP4, USP49, FNDC3B, HADHA, RAB6A, RBM41, PITX1,
PDIA6, SEC31A, THOC1, ST7L, DNAJC1, ASCC2, DDX17, KIAA0319L, MAGI3, TIMM17B, TIMM9, NDE1, UBE3D, SERF2, DYNC1H1, SDCCAG8, HGS, PSMD5, EDEM3, STARD7, F2RL3, TMEM160, BIRC6, FASN, ADAR,
SNX8, MFGE8, RIOK3, METAP2, TMEM167A, PRRC2C, PREPL, APOC1, SLF2, HMGCS1, ERMAP, PPP4R1, TRIM33, HMGXB4, ZFYVE9, VKORC1L1, TUT4, EXOC4, STK40, NPLOC4, SLC39A9, RBM15, MIS18A, FAM13A, PIP5K1C,
MARK2, MRTO4, HNRNPM, PHF20L1, RLF, CBL, ARHGAP18, P2RX1, HLA-E, CPAP, SLC23A1, MAN1A1, OGT, PRKCB, BCL2L1, NCOA1, TXNRD1, PHB2, EIF3H, IP6K1, RPS10, CENPF, LIN54, SAPCD2, TGFBR3,
ARFGEF2, ANAPC16, RPRD1A, TXN2, SLC25A13, NIPSNAP2, SATB2, PRPSAP1, ANO6, SNX9, PAN3, AMMECR1L, TNRC6C, IPO5, ATP2A3, DAG1, DSG2, UBTF, LRPPRC, ZNF638, NOL10, TUBA1B, CARD8, RPL23A, PIF1,
PNPT1, PCF11, PTGES3, PNISR, RETREG3, PIP4K2A, SDF2L1, SLC2A3, MAPK6, HYOU1, APLP2, RNF126, UNC13D, THUMPD2, HDLBP, AHCTF1, CIZ1, EGFL7, MRPS5, HSP90AB1, HBA2, BRCA1, PHTF2, ROBO2, NFIA,
ABCC1, RFX2, RPL32, ZMYND8, ZNF367, ISYNA1, UTP14A, ESYT1, ZC3H18, RAB10, SLC25A16, WAPL, SASH1, CYSTM1, DDX54, TBC1D5, PMEPA1, DHCR24, ZNF83, VPS72, NMRAL1, ABHD18, ECM1, RREB1, HP1BP3,
RRM1, ITGAV, HAT1, HSPA9, ADCK1, RPS2, EIF3B, DCAF16, UBE2K, NUP107, XKR3, IMMP2L, ARPC5, TMEM260, RPS18, TNRC6A, OSTC, PPARGC1B, SRP68, NUP205, NF1, UBQLN1, MCFD2, NUMA1, HBG1,
FAM178B, BCL7C, PHF3, UBE2E3, STX6, KIF13A, RARS2, SQSTM1, RUNX1, HOMER1, ZNF106, TARBP1, NSD3, ACSS2, SENP6, TYW1B, ATP5F1D, GFM2, HEATR1, ANXA11, FERMT3, TTF2, PRNP, FTL, DIDO1,
RPL23, KLHL22, COX7A2, SMURF2, MBNL2, XRN1, RPL7L1, MAP3K5, LYL1, FHIT, ZFP64, MPZ, MBNL3, MGME1, BRCA2, SIK3, LMO2, SFMBT2, UNC13B, KPNA4, TMBIM6, ELOVL6, RBFOX2, RNPS1, MTX2,
ARHGAP24, ZNF251, ADGRV1, DLGAP3, POU2F1, CMSS1, CHSY1, COG5, ANKRD28, PKN1, IWS1, CTPS2, RPL37A, GIT2, BTBD7, PPIP5K2, ANXA1, FLNA, CENPU, BRI3BP, OLA1, XRCC5, LBR, PHACTR2, GRB2,
HS3ST3A1, SLC6A8, ESYT2, PSMB7, NGLY1, SLC44A5, COLGALT1, MBD4, UBE2B, USP1, AIG1, RPS11, THADA, NECTIN2, ATP5F1C, TTC17, HSPA13, DNAJC6, RPL14, RAC2, MDM4, CABIN1, ACTR2, NARS2, NFATC2IP,
RAP1A, CIRSR, MCM5, PDP2, PPP2R5E, PSMA7, MUSK, FAF2, ACTR10, AARS1, RAD51B, TPX2, TRA2B, DCAF10, EEF1A1, CENPE, U2SURP, TAB3, SMARCC2, LRIG2, ARAP3, AP1B1, PTRH2, PRELID2, AP2B1,
FLNC, IDE, CTSC, TAF15, TRAPPC9, EIF2B3, N4BP2L2, N4BP2, WDR33, USP47, TTC28, TAGLN2, ZDHHC14, CEP72, COX6A1, FKBP4, TCF3, ENO1, UBR5, TSEN2, MKI67, POLR1B, SLC38A5, STXBP5, NPEPPS,
CHST11, MMUT, GMPPA, CNTNAP2, VWDE, APPBP2, RPL31, CASS4, MPV17, MEIOB, HBG2, TFDP2, SCAPER, FDPS, PRKAR2A, RABL6, TUBB, H2AZ2, TMEM164, RPS9, EIF2AK2, QSER1, NAA25, PIP5K1B, CBFA2T3,
RPS3, KLHL20, PLEC, NCAM2, SSRP1, FARS2, GABRG3, NEMF, DHX15, METTL8, CAMKMT, TRIM37, COPG2, TIMM23, EIF4E2, AK8, TMEM217, TUG1, SUMF1, RALA, NOL4L, UBR4, SGMS1, NCAPG2, PIK3C2A,
WT1, CDT1, CALN1, SNRPD2, ZZZ3, SF3A3, POFUT3, NLRP1, ZNF138, NUCB1, NCAPD2, MND1, USP54, SMYD3, BCLAF1, LIN52, PRIM2, PNKD, SET, FCGR2A, SP3, PFKFB4, TOP2B, ZNF518A, BCL2L13,
CBFB, GAPDH, ZCCHC7, USP48, LIN9, AKAP9, PCGF6, GFOD2, GPR137, SMAP2, ZMYM4, TNFRSF1B, KCMF1, PCM1, TACC3, CSMD1, SETD3, CHD4, SLC39A11, LDLR, SORT1, HBE1, BRD4, LCOR

Down-regulated or lower (498):
FBXL17, SSBP2, CTBP2, AHCYL2, CEP95, FNBP1, UBE4B, SLC30A6, ANTXR2, RPS7, PAFAH1B1, KIF2A, USP6NL, BNIP3L, CCNI, SRRM2, RINT1, IMMT, EIF4B, NRDC, SMARCC1, USP24, ATP5MC3, PROC, PTPRJ,
ERC2, ELOF1, GOLGA4, DIAPH1, ZBTB20, SLC38A1, CBX5, CNST, ZCCHC10, PUM2, MIB1, CDCA2, RCC1, FXR1, AGO3, LIMD1, WDR26, AP3B1, MAN1A2, MBNL1, SLC25A21, GNB1, BAZ1B, FGD6, TOMM20,
GTF3C2, TPST2, TMEM87B, RNF216, PAFAH1B2, PPP2R5C, KAT6B, SAE1, MTFR1, UBA2, KNTC1, SLC19A1, ENSA, KIAA1328, IL6ST, HIP1, RPL7A, REV3L, STYXL1, COPB1, RNF217, ALS2, MAPK8IP3, CHD9, TAC4,
CDC27, TBC1D23, DNM2, TLN1, DENND4A, ADGRE2, PPP6R3, NBAS, KATNBL1, KANK2, ADIPOR2, MYO1E, UPF2, HS2ST1, MEF2A, ABCC4, PIK3CB, SMURF1, GPATCH8, STAT3, NEK7, RPS19, MEF2C, PTH2R, CLIC2,
RNASE3, TRIM11, MEIS2, GALNT2, MYO3B, METTL16, COMMD10, KDM5B, CELF1, PIP4P2, ACAP2, RAB11FIP1, MYLIP, CDK6, RTN4, DDX46, GAK, RDX, AFG3L2, SLC25A43, RCOR1, MLLT10, ZBTB38, KDM7A, ELOVL5,
AGO2, ZYG11B, BCAT1, HCFC1, PICALM, DSCAM, CTSD, HIPK2, AFF4, HM13, AKAP11, MED13, FGF13, PITPNB, CNOT1, NUP214, UBE2Z, ABCC5, UBE2D3, IPO9, UEVLD, UBE2G1, CMTM4, BUB1, ABL2,
TRIM24, D2HGDH, ZNF398, ATP7A, RC3H1, DCP1A, CCDC57, PUS7, ASH1L, MAPKAP1, ZNF326, PKN2, COX5A, ANP32B, PDS5A, YWHAQ, PRR16, SEPTIN9, WNK1, EIF4A1, TMC6, OXSR1, SIL1, DEK, ETF1,
SRFBP1, ANXA2, FYCO1, MAPK1, PRKAA1, NUMB, DNAJC8, CA8, SRPK2, SLC25A33, UBXN7, TMEM165, NT5C2, HSPB1, BRAF, SLC7A11, USP15, NOP58, GPBP1L1, PRR14L, MEGF8, NASP, LMBRD1, EMC8, ILRUN,
KRT8, TRAPPC8, PPP6R2, UBA6, ESR1, USP37, MKLN1, GOLM2, YWHAE, PRKRIP1, RANBP9, GATAD2B, HACD3, CDC45, STAU1, RPL35, CRADD, PLCB1, E2F3, HIPK3, CEP85L, WWOX, CPT1A, FUBP3, MAP3K20,
AK1, PCSK6, RAI14, FAM13B, RBMX, SLC9A1, TCF12, VPS26A, TP53BP1, PTPRS, LRP5, EIF4G3, CYTH1, UBR2, SLC25A37, CRBN, RAB5A, CDK8, RIOK1, AAGAB, SEC16A, VTA1, ZFPM2, LETMD1, PPP1R12A,
SCAF4, SUSD6, ZNF124, SMARCA4, PBRM1, RNF115, TTC7B, NUP160, UBE2N, CSNK1A1, TOR1AIP2, HECTD1, ARID3A, GK5, TANC2, ERP44, MAP2K1, NSMAF, RBM6, CD2AP, SACK1A, TFPI, EIF4E, ANKRD11, RBL2,
EPS15, MAPK8, MTHFR, TPT1, EVI5, NCKAP1, ZKSCAN1, SETD5, MTDH, RBBP5, ATAD2B, TGFB1, GFOD1, THRB, MACC1, CDR2, LAMP2, YME1L1, STIM1, SFPQ, STXBP4, NONO, INO80, FAM222B, RTF1,
CPEB1, RPL13A, AVL9, AMBRA1, ARL8B, ATP5F1B, SS18, ZRANB2, MACF1, TESK2, ADARB1, MOB1B, PPP4R3A, OIP5, SLC25A2, RNF121, UXS1, AGAP6, SMCHD1, TIAM2, COPA, SMARCA2, YY1, RPS6KC1, ELP3,
MPHOSPH9, RPS5, MYO6, ZC3HC1, SLC25A15, CAMSAP1, TOPBP1, PHKB, SEC13, SPRED1, LRP6, DCAKD, USP3, RBM33, ARL15, PARK7, ATP2A2, PHTF1, SOD2, CBFA2T2, ZNF215, ERI1, RASSF3, CAPNS1, MYO9B,
NIPAL3, CEP295, CAMK2G, SCMH1, SLC16A1, NF2, EYA3, FBXL13, RILPL1, FAM193A, MTREX, FAM171A1, KRIT1, CLEC16A, NCOA3, PPM1G, WDR59, SMAD3, DENND1A, EPRS1, DMD, POLE, MACO1, ARFGEF1, MSI2,
POM121, DSTYK, PABPC1, PARPBP, KDM3B, KRT18, DOCK9, ANKLE2, TENT2, PCMTD1, CUX1, ZEB2, ATP6V0A2, XYLB, TRIT1, GSR, GARRE1, POLR1A, MED13L, PCSK7, USP32, CARS1, NFAT5, ANAPC1, TFCP2,
ANKRD17, CNBP, RTN3, ARID1B, GBE1, ARIH1, DNMT1, BAZ2A, ANK1, CLTC, SNRNP200, RPL30, RHOBTB3, PCBP2, RHAG, TBL1XR1, PTEN, EPB41, CDC42, MIA3, TLK1, SUCO, GCLC, TFRC, PTGES2,
WDFY2, TGOLN2, PHF12, CERT1, TAOK1, HBA1, DPP8, PARD6B, ZSWIM6, KMT2C, TBC1D22A, FBXO34, DNM1L, SMIM14, RBBP4, ASAP1, SENP7, BLTP3A, WRN, CUL4B, UGGT2, CPPED1, NAP1L4, PPARD, TIMP1,
LRIF1, SREBF2, SEC23A, CRPPA, TMEM65, NSRP1, YTHDC1, SNX13, NSD1, CLIC4, AGAP3, PPP2R5A, MRTFA, TPI1, YLPM1, ARHGAP6, MGRN1, PRKCA, PPM1H, ZFAND3, SRPK1, RAD54L, RHOA, IPO7, SNRNP70,
P4HB, SRRM1, FYB1, BTBD1, TUFM, ASXL1, BRWD1, SEPTIN6, CNKSR3, HNRNPD, CMBL, NMU, CAPN2, SUPT3H, ITFG1, NRAS, PCMT1, LSM14A, CHD6, RPS6KA5, ZFYVE28, JMJD1C, TEC
